GENES_CORRELATED_WITH_CCND1_DEPENDENCY
Homo sapiens, MSigDB 2026.2.Hs, computational perturbation signatures

Genes correlated with the sensitivity to CRISPR knockdown of gene CCND1. The procedure to generate this gene set is as follows: we began by generating a CRISPR sensitivity vector using the negative relative cell viability readouts from the DepMap CRISPR screen (release 25Q3, Broad Institute) for gene CCND1. We aligned this dependency data with DepMap global mRNA expression data (CCLE mRNA, release 25Q3), retaining only the 1,106 cell lines present in both datasets. The overlapping samples were randomly partitioned into a Training Set (66%) and a Test Set (34%). Using an information-theoretic association metric, we quantified the association between the CRISPR dependency target and the mRNA expression of every gene in the training set. This process ranked genes based on how closely their expression aligned with the specific gene CCND1 CRISPR dependency. Subsequently, we performed a gene set optimization procedure. Using varying numbers of the top-ranked genes we constructed candidate gene signatures. We then computed the association of their ssGSEA-derived enrichment scores against the CRISPR target, and identified the gene set size that maximized the association score in the training data. This procedure defined the final genetic perturbation-based gene set for gene CCND1. Finally, we validated the gene set against the target in the test set to ensure it exceeded a minimum association threshold (0.20).

Members (30):
ACVR1, ALDH1A3, ARHGAP12, CAMK2N1, CCND1, CD63, CORO1B, CTNND1, CTTN, DKK1, EMP1, FADD, GALE, GULP1, ITGA2, LGALS3BP, LTBP3, LTO1, MLPH, MYEOV, OSGIN1, PCDH1, PHLDA1, PHLDA2, PSCA,
RETSAT, RHBDF1, RNF128, TRNP1, TWF1
